Organism: Homo sapiens
Source: Enrichr library LINCS L1000 Chem Pert Consensus Sigs
Set type: genes differentially expressed after treatment with a drug or compound
Resource: https://maayanlab.cloud/sigcom-lincs/#/Download

Up-regulated or higher (245):
POLE2, ZNF226, GPX7, ECD, SLC16A6, GALNT7, MS4A1, SCG5, ELF3, INHBA, LRRC31, RBP4, FLNB, FGF13, CSK, FAM162A, POLR2H, NPY1R, DUSP6, TRAPPC2L, PRAME, HES1, ALCAM, MAD2L1, NXT1,
DCT, APOBEC3G, IFI35, FIS1, HBB, PTGS2, VRK1, ETNK1, CASP3, ACOX2, IL4R, EIF1AY, HOXB2, EGR3, NQO1, MAGEA6, PSMB3, AGA, CDC20, KLK6, ADIRF, THBS2, RBM3, FGFR3, MYBL1,
INSIG1, FKBP1B, TMEM158, RGS2, CCND3, ELOVL6, STK17A, ASMTL, SELENBP1, TMSB15A, NUDT11, CLDN4, CIB1, TTC19, NPY, MMD, PTX3, GSTM3, ATOX1, RAB40B, NIT2, IGFBP4, HMGCS2, HMGA2, TCL1A,
SLC2A1, RGS4, SNRPG, DUSP5, CYFIP2, UPK1B, VAMP8, SLC11A2, IKZF1, RNF128, HAS2, PLIN2, SDC4, CKB, CD9, CCL20, PCNA, CCND2, GAL, PLAU, PYGB, HK2, VPREB3, EBP, AK4,
ANPEP, MSMB, ARF5, SPRED2, CA12, ALB, CAMK2N1, PAX5, MRTFB, PCK1, SRPX, PLP1, CDK4, TAF1D, LGALS1, ANXA3, POLG2, NRGN, G0S2, SUMO3, STAT4, FKBP3, RHOC, ALDH1A3, MGLL,
DLK1, MAMLD1, GSTO1, NET1, NTS, MDK, TRIB2, DEPTOR, CENPU, PRPS2, SHROOM2, MLPH, ATP6V1D, GALE, EREG, QPCT, CDK14, SMARCA1, ARPP19, PAFAH1B3, P4HA1, CYP3A5, PHLDA1, JUN, CDH1,
AZGP1, MAGED1, NDUFB2, FOSL1, CCL2, CAPG, LOXL1, MAT2A, CXCL8, PDLIM4, TRIM2, MCUB, PNP, PDGFA, F12, STX1A, BNIP3L, EGR2, CCK, COA1, PRKCD, GALNT12, IER3, ASL, SOX4,
ENO2, SLC25A16, MAD1L1, RASA1, AMIGO2, PHLDA2, NYNRIN, ISYNA1, MET, TNC, NANOG, NETO2, PXMP2, DCPH1, IGFBP2, KLF10, EFHD2, MAGED2, CLDN3, SLC14A1, BCL2A1, LAMB1, F5, SMURF2, METTL5,
TFF1, FXYD5, PENK, FEZ1, AKAP7, GPRC5A, UXT, LIF, XYLT1, SCUBE2, PIP, CRYM, MED7, GSTP1, DMAC2L, PSME1, PPP1R1A, DUSP2, MAGEA3, KRT19, SERPINE2, NSG1, PFKP, GTF2H5, MSMO1,
BCL2L1, INPP5F, HILPDA, MARCKSL1, ALDOC, MEAF6, SLC25A4, MEA1, GDF15, EGR1, TTC39A, SMAD3, TIMM9, PSMB9, SLC3A1, TFF3, GINS2, CARD10, EPCAM, RPL10

Down-regulated or lower (247):
KLF13, AKAP8, RASSF4, TLN1, CLEC2B, HLA-DQA1, SERINC1, CSF1R, HIPK1, FGL2, SLC31A2, ATG13, SMPDL3A, ASPN, CITED2, C1S, YBX3, AFF1, LIMCH1, CLIC5, DYNC1LI2, DPAGT1, RNASE6, KTN1, EPB41L3,
CELF2, TXNL4B, IFNGR1, GABARAPL1, CEBPD, SORBS1, AZU1, HSP90B1, COPA, AQP3, ATP1B1, FKBP5, FABP7, KPNA6, TDRD7, REPIN1, LAPTM4A, XPO7, DCN, ABHD4, C1QA, FASTKD5, NR4A2, MED1, ITGAM,
NAV2, PDZD2, TACC1, SLC7A7, HERPUD1, FCER1G, GPR107, UBE4A, ZBTB16, ACTC1, ELANE, INSR, BSDC1, RBMS1, DNAJC7, HSPA1A, TRAM1, GLUL, TYROBP, CEBPB, PPP2CB, GADD45A, RPS6KA2, TPPP3, DHDDS,
TNS1, ARCN1, CSDE1, FZD6, TOR1A, KLF9, RNASE3, UFM1, SARAF, DNAJB9, ANKRD10, ZIC1, PRRC2C, EDNRB, SLC7A5, RGS5, SPOCK2, YME1L1, MPO, MPDZ, PILRA, NMT1, SPEN, ABL1, HEY1,
MKNK2, CYBB, RARRES1, SIK1, TNFSF10, CADM1, ADA2, IRS2, ARHGEF12, ZW10, RNASE2, CREB3L2, RASA4, ATP2A2, PLS3, NPIPA1, TMEM45A, S100A9, GIMAP4, PDE4D, S100A8, MNDA, NID1, FNDC3B, CSF3R,
CLC, MAP1LC3B, PRRC2B, SIGLEC1, ATP1A2, MS4A6A, ZNF264, FEZ2, DNAJB4, SLC7A11, PDIA3, CANX, TTN, LRRFIP1, GNLY, FOXO4, BAG3, PODXL, SERPING1, NOTCH3, TENT5A, ID3, CD14, SLC6A14, HSPA5,
A2M, ARHGEF7, UPF2, PTPN1, CST3, KIF5B, MERTK, EIF3A, HSPA6, IRAK3, NBPF10, DMD, NXF1, ZFR, SRPRA, PABPC4, MAFB, CTSZ, HYOU1, KCTD12, EDN3, BRD2, CD163, FZD2, WNK1,
AKR1C2, FGF9, CRELD2, CD93, ATF4, MSLN, S100A7, NR1D2, SPINK1, CREG1, HSPB8, PSAP, ID1, NACC2, RDX, DNAJA1, FBXW2, GPATCH8, STAB1, RNF6, GLRX, PCDH9, VSIG4, EIF4G2, PDZK1IP1,
FNBP1, RMND5A, PRTN3, ZZEF1, PLN, SFRP4, CYB561, MZB1, NR2F2, SLCO2A1, ANKRD11, AKR1C1, HSPD1, ROBO1, RTN3, CYP4B1, ABCA1, AP3D1, FYB1, IL18, C1R, ANXA1, PIGG, EPHX1, CYB5R1,
GNA11, BTG1, PNRC1, BRD4, S100A10, ZFAND5, GPER1, GIMAP6, MLLT11, FOXO3, FXR1, ARHGAP32, JCHAIN, CXXC1, TFPI, PLPP1, TSC22D3, SCPEP1, PVALB, MBNL2, FHOD3, CHAC1

Gene set: PF-3845
